Organism: Homo sapiens
Source: Enrichr library RNAseq Automatic GEO Signatures Human
Set type: genes differentially expressed between conditions of a GEO RNA-seq study

Up-regulated or higher (250):
AAGAB, ABITRAM, ACACA, ACAT2, ACSL3, ADAM19, ADAMTS3, ADRA1B, AGPAT4, AKR1B1, AKR1B10, AKR1C3, AMMECR1, ANK1, ANKRD52, AR, ARF5, ARG2, ARHGAP19, ARL3, ARL4C, ARL6IP5, ARRDC3, ATOH8, ATP1B1,
ATP5F1A, ATP5PO, BACE1, BAK1, BAZ2A, BBOF1, BBS4, BDKRB2, BDNF, BFSP1, BHLHE40, BIRC5, BLMH, BSCL2, CADPS, CALM3, CASP7, CCDC28B, CCDC74A, CCNB2, CCNC, CCNG1, CDH11, CDKN1B, CDS1,
CEBPD, CENPU, CFAP36, CH17-264B6.3, CHN1, CISD1, CLCN5, CNIH2, COL1A2, COL5A1, COL5A2, COX16, CPA4, CPE, CPEB2, CTDSP2, CTNNBIP1, CTSK, CUTC, CXADR, CXCL12, CYP51A1, DBNDD2, DCP2, DEPDC1B,
DEXI, DHCR24, DHCR7, DIRAS3, DIXDC1, DNAAF11, DPCD, DYNC2LI1, E2F2, ECI2, EI24, ELOVL5, EVI5L, EXTL3, FADS1, FADS2, FAIM2, FAM222B, FAM234A, FAM3C, FASN, FBXO36, FDFT1, FSTL1, GABRA3,
GBP2, GCSH, GDF11, GGCT, GJA1, GPNMB, GSTA4, GTF2IP4, HADHA, HEXB, HMGA2, HMGCR, HMGCS1, HMGN5, HNMT, HS2ST1, HSBP1, HTR2A, IDH1, IDI1, IFT22, IFT57, INTS8, IQCK, ISCA1,
ITGB8, JAKMIP2, JAM2, JPT1, KCNE4, KIAA0319L, LAPTM4B, LMLN, LPCAT3, LPIN1, LRP11, LRRC17, LRRN3, LYPD1, MAPRE2, MARCKS, MATN2, MAZ, MEST, MMAB, MORN2, MOXD1, MPP2, MRPS6, MSMO1,
MT1F, MVD, MVK, MYBL2, NADK2, NDRG4, NDUFA7, NDUFB5, NDUFS3, NEK6, NHLRC3, NIPSNAP1, NPC2, NREP, OMA1, OSCP1, P3H2, PC, PCDH18, PCDH7, PCLAF, PCSK1, PCTP, PCYT1B, PDE7A,
PEG10, PHLDB2, PHTF2, PIK3R3, PIM2, PPA2, PPARGC1A, PPIAP22, PRLR, PRSS23, PRSS35, PTN, PUDP, RANBP3L, RDH11, RGS17, RGS4, RHOBTB1, RP11-572P18.1, RPA1, S100A10, SC5D, SCD, SCML1, SDC2,
SERPINE2, SESN3, SLC1A3, SLC25A13, SLC25A40, SLITRK5, SMIM13, SNAPC5, SNRPA1, SOX9, SPARC, SPATA6, SPC24, SPTSSA, SQLE, SSBP2, STAC, STARD4, STAT3, STIMATE, STMN1, STMP1, STRADB, STXBP6, SV2A,
TCF4, TICAM2, TIMP3, TKT, TMEFF2, TMEM183A, TMEM64, TMEM97, TMSB4X, TOMM40L, TRIB2, TRPM8, TUBA1A, TUSC2, TWIST1, UBE2E3, UQCRC2, VAV3, VOPP1, VWA5A, WWTR1, YY1AP1, ZMYND10, ZNF385D, ZNF652

Down-regulated or lower (250):
YKT6, EREG, SYNC, SRF, ZHX1, TCIRG1, PORCN, NELFCD, CCDC9B, FLNC, SSR1, RRAD, EVI2A, ZMAT3, NMNAT2, FBN1, ASNS, MTHFD2, LPXN, KRT15, AC005077.14, LAP3, TMEM41A, VEGFA, PLEKHM1P1,
TMEM123, NUCKS1, AMOTL2, MT-ND4L, SVEP1, DIO2, UNC5B, PLAU, SGMS2, MTATP6P1, TOMM20, MT-CYB, MEAK7, LIMK1, PNPO, ITGB3, MTRNR2L6, SEC23A, ASB1, TERF2IP, NDUFA1, MTND4P12, MMP1, HNRNPF, PGK1,
PLXNA2, MAFF, EVI2B, ETS1, PPP1R15A, IFI30, IL1B, IGF2BP3, GNG12, PAQR3, SLC43A3, PALM2AKAP2, LOX, RP11-134E15.2, FHOD1, PLEKHG5, ASAP1, UGDH, MT-ND2, PIEZO1, LIF, FKBP1A, FLOT2, MT-ND4, CLIC4,
RP11-20I23.3, MT-ND5, TPBG, ITGA2, TTC4, MT-ATP6, HAS1, MCCC2, VPS37C, GALNT12, ERC1, CMPK1, UBE4B, SNAPC1, CSPG4, MTND2P28, INSYN2A, TGFBR1, CDC42SE2, SEC22B, FPR1, THSD4, CXCL8, LPIN2, SLC35D1,
HKDC1, ZFP36L2, PTGES, RAPGEF3, ADAMTS1, CCDC136, MT-ND1, ACTG1, MMP3, PODXL, TWSG1, PTBP3, SAR1A, DUSP3, MTRNR2L8, PTGS2, RND3, MT-ND6, MTPAP, SLC26A2, DSEL, CDKN1A, SNRNP27, APPL2, MAPK6,
STC2, PRKAG2, IPO8, DCUN1D3, KRT75, KAT6B, KIFBP, PLXNA3, CAV1, TLN1, TFPI2, ACP7, MFSD11, DUSP6, CSF1, ARPP19, KLHL21, MTRNR2L1, ARNT2, DNAJC7, FN1, MMP10, MGAT1, ERN1, SERPINB2,
ALDH1A3, GPR68, RNF7, ANXA5, FAM32A, PFKM, SAT1, SERPIND1, TGM2, MMP14, MTMR4, ANXA8, SERPINB8, MAP1B, CSF3, MRPL35, BMPR2, SPHK1, GFPT2, IDS, WNT5A, RAI14, PREX1, DYNC1LI2, CFL2,
SLC7A11, TNRC6A, NIP7, KIF3C, MIER2, RP5-850E9.3, RAPH1, CYLD, MYADM, GPRC5A, CKS1B, PLCB3, LAT, PLAUR, CDK6, SH2D5, TSR1, EPG5, SLC29A1, TPP1, TXNRD1, SLC7A5, PLXNA4, PPT1, SERPINE1,
MT-CO3, MT-CO2, HMOX1, GID4, GABARAPL2, LAMB2, B4GALT5, ODC1, GDF15, TCF7, SPP1, NRP2, NRG1, MT-CO1, SPRED1, KIF20A, LTBP2, TJP1, RPSAP52, ARHGEF2, ITPR3, GREM1, ATOSA, LUC7L3, PTPN22,
XPOT, WI2-1896O14.1, FGF2, PDE4DIP, PELP1, MCAM, MTRNR2L12, CH17-478G19.2, TBX2, ILF3, SBSN, SMOC1, ADAMTS5, LDLRAP1, CH17-472G23.4, CPNE3, ATL3, SPOCD1, IGFBP1, FUT8, UHMK1, MAP7D1, VASN, SEMA7A, WASH5P

Gene list: Glutamic Leucine Rich Pelp1 GSE131502 1
Study: GSE131502
